Set: CPC006 VCAP 6H-dg-041-40.0
Species: Homo sapiens
Database: Enrichr library LINCS L1000 Chem Pert
Set type: genes differentially expressed after treatment with a drug or compound
Resource: https://clue.io/

Up-regulated or higher (42):
AAMDC, ADCYAP1, ADH5, AFTPH, ARRB2, ASB4, ASRGL1, ATG12, BTBD3, C1orf54, C5, CCDC81, CEP76, CFH, CLOCK, CLTB, CNTNAP2, COLQ, CYP2C9, DCLK1, DECR2, DNAJC4, DPM3, DUT, EDEM2,
FBXO9, GAS8-AS1, HEG1, IGHM, KRIT1, LAMB4, MAIP1, MLEC, MNAT1, MTCL1, MTMR8, MYCBP, NARS1, OPRM1, SLC27A3, TAOK2, XK

Down-regulated or lower (26):
- HSPA13 (heat shock protein family A (Hsp70) member 13)
- ECEL1 (endothelin converting enzyme like 1)
- PLK1 (polo like kinase 1)
- CORO1A (coronin 1A)
- TIMM9 (translocase of inner mitochondrial membrane 9)
- AADAC (arylacetamide deacetylase)
- DPP6 (dipeptidyl peptidase like 6)
- YJU2 (YJU2 splicing factor homolog)
- XPO7 (exportin 7)
- PSMG1 (proteasome assembly chaperone 1)
- AKR1C1 (aldo-keto reductase family 1 member C1)
- KCNK7 (potassium two pore domain channel subfamily K member 7)
- AOX1 (aldehyde oxidase 1)
- ABHD2 (abhydrolase domain containing 2, acylglycerol lipase)
- ANO10 (anoctamin 10)
- C1orf35 (chromosome 1 open reading frame 35)
- DSN1 (DSN1 component of MIS12 kinetochore complex)
- REEP4 (receptor accessory protein 4)
- FGF2 (fibroblast growth factor 2)
- C6orf62 (chromosome 6 open reading frame 62)
- CDK10 (cyclin dependent kinase 10)
- ARL1 (ARF like GTPase 1)
- CEP57 (centrosomal protein 57)
- IDH1 (isocitrate dehydrogenase (NADP(+)) 1)
- ACBD3 (acyl-CoA binding domain containing 3)
- DPT (dermatopontin)
